# CPC001 VCAP 24H-tws119-10.0

Organism: Homo sapiens
Source: Enrichr library LINCS L1000 Chem Pert
Set type: genes differentially expressed after treatment with a drug or compound
Resource: https://clue.io/

Up-regulated or higher (11):
TAF4, PSME2, TM4SF1, PRKX, ATP2B1, DCAF8, IQSEC3, GFI1B, JADE2, BAHCC1, PTMA

Down-regulated or lower (21):
- KCNJ5 (potassium inwardly rectifying channel subfamily J member 5)
- CDKN2D (cyclin dependent kinase inhibitor 2D)
- ECEL1 (endothelin converting enzyme like 1)
- CDK10 (cyclin dependent kinase 10)
- CRIPT (CXXC repeat containing interactor of PDZ3 domain)
- ART3 (ADP-ribosyltransferase 3 (inactive))
- COPB2 (coat protein complex I subunit beta 2)
- CASP6 (caspase 6)
- CNOT6 (CCR4-NOT transcription complex subunit 6)
- CCNA2 (cyclin A2)
- ARID5B (AT-rich interaction domain 5B)
- BNC2 (basonuclin zinc finger protein 2)
- FN1 (fibronectin 1)
- PROS1 (protein S)
- AKT1 (AKT serine/threonine kinase 1)
- MTMR7 (myotubularin related protein 7)
- CALHM2 (calcium homeostasis modulator family member 2)
- ESRRB (estrogen related receptor beta)
- ADGRE5 (adhesion G protein-coupled receptor E5)
- ASAP3 (ArfGAP with SH3 domain, ankyrin repeat and PH domain 3)
- EAF2 (ELL associated factor 2)
